Gene list: CPC009 VCAP 6H-BRD-K36354764-10.0
Species: Homo sapiens
Database: Enrichr library LINCS L1000 Chem Pert
Set type: genes differentially expressed after treatment with a drug or compound
Resource: https://clue.io/

Up-regulated or higher (44):
- HSP90B1 (heat shock protein 90 beta family member 1)
- CDV3 (CDV3 homolog)
- ZNF586 (zinc finger protein 586)
- ANKRD12 (ankyrin repeat domain 12)
- GAPDH (glyceraldehyde-3-phosphate dehydrogenase)
- CASKIN2 (CASK interacting protein 2)
- TMEM258 (transmembrane protein 258)
- CEP97 (centrosomal protein 97)
- AMT (aminomethyltransferase)
- CHD5 (chromodomain helicase DNA binding protein 5)
- AAGAB (alpha and gamma adaptin binding protein)
- DICER1 (dicer 1, ribonuclease III)
- CLN3 (CLN3 lysosomal/endosomal transmembrane protein, battenin)
- BLZF1 (basic leucine zipper nuclear factor 1)
- DTNA (dystrobrevin alpha)
- ALDOB (aldolase, fructose-bisphosphate B)
- CD81 (CD81 molecule)
- NPRL2 (NPR2 like, GATOR1 complex subunit)
- AMZ2 (archaelysin family metallopeptidase 2)
- HSPH1 (heat shock protein family H (Hsp110) member 1)
- SYNGR3 (synaptogyrin 3)
- AKAP9 (A-kinase anchoring protein 9)
- BSPRY (B-box and SPRY domain containing)
- MELK (maternal embryonic leucine zipper kinase)
- IGHM (immunoglobulin heavy constant mu)
- PTK2B (protein tyrosine kinase 2 beta)
- EHMT1 (euchromatic histone lysine methyltransferase 1)
- HADHA (hydroxyacyl-CoA dehydrogenase trifunctional multienzyme complex subunit alpha)
- ANK1 (ankyrin 1)
- EP300 (EP300 lysine acetyltransferase)
- ERLIN1 (ER lipid raft associated 1)
- AASS (aminoadipate-semialdehyde synthase)
- CANT1 (calcium activated nucleotidase 1)
- C11ORF48
- MLLT11 (MLLT11 transcription factor 7 cofactor)
- CCR3 (C-C motif chemokine receptor 3)
- CCL5 (C-C motif chemokine ligand 5)
- EML3 (EMAP like 3)
- KLHL21 (kelch like family member 21)
- CDHR1 (cadherin related family member 1)
- FN1 (fibronectin 1)
- MYLK (myosin light chain kinase)
- SMARCA4 (SWI/SNF related BAF chromatin remodeling complex subunit ATPase 4)
- CLOCK (clock circadian regulator)

Down-regulated or lower (19):
DPT, ITFG2, CLINT1, CDC42BPA, GMFB, ARHGAP33, IL16, QTGAL, TBC1D1, KRT31, APOC4, NUS1P3, CYP2A7, LIMCH1, ATP2B1, HBB, MAPKAPK2, CCL18, NRCAM
